Organism: Homo sapiens
Source: Harmonizome dataset Tahoe Therapeutics Tahoe 100M Perturbation Atlas
Set type: drug perturbation
Association: gene-drug perturbation associations by differential expression of gene following drug perturbation
Measurement: gene expression by RNA-seq

Increased expression (100):
GBE1, FAM13A, HELZ, MEF2A, CDH10, SOS1, GULP1, SCN9A, MEIS2, DSCAM, FNDC3B, UBR5, BIRC6, PTEN, LIMCH1, SPAG9, PELI1, TRIO, YEATS2, ZFC3H1, FNBP1, REV3L, PPM1D, LGR5, CTNNB1,
ITPRID2, DST, MAP3K1, GNG2, MBNL2, PPFIBP1, PDE4D, TPST1, APP, PLCB1, RC3H1, ETNK1, MAP1B, ZBTB20, CD46, SEC31A, PPP1R12B, RUNX1, ZNF148, AKT3, TENT5A, LUC7L2, NREP, ZNF292, C1orf21,
PRKD1, LRBA, ASCC3, HMBOX1, SLC8A1, ABCA5, KMT2C, MYH10, LINGO2, CDC73, POU2F1, CENPF, TNKS, G2E3, NAMPT, SLC6A6, RAB30, TANC1, ANKRD12, CNOT1, ZFAND3, SPTBN1, EEF1A1, RFC3, OGA,
PCBP3, FER, HNRNPU, ARHGAP9, AKAP12, SLITRK6, LARGE1, NFXL1, KCTD3, MARCHF6, SSH2, RFX7, TBCK, BRWD1, ATP2B4, CBFA2T2, KIDINS220, LCORL, USP9Y, SMAD3, MKI67, ENPP2, MTR, CHD1, RAB3GAP1

Decreased expression (100):
DDX1, GAPDH, VIM, PTMA, IGF2, RPS6, VCL, RPL23, RPL35A, NRG1, RPL19, HSP90B1, RPLP1, RPL34, ACTG1, LSAMP, RPL38, RPS19, TPT1, TMSB10, HSP90AA1, RPL32, RPS3, HILPDA, RPL37A,
FTL, RPS24, RPS12, RPL12, RPL26, RPS27, TPM1, RPL31, HSP90AB1, RPL37, B2M, THSD4, EGR1, S100A9, EIF1, PABPC1, RPS8, ZSWIM6, TIMP3, RPL36, RPL28, RPL35, FERMT2, RPS14, NALF1,
RACK1, RNF213, RBMS3, TPM4, RPL13A, NUCKS1, BMPR2, IER3, RPS25, RPLP2, RPS17, HSPA5, RPS23, GNAS, RPL7, TOMM20, LPIN1, RPL27, RPS29, SP100, SPARC, RPS11, RPS13, RPS16, RPL7A,
NDRG1, TRIB2, MX2, LIMA1, PRRC2C, NACA, KCNIP4, P4HB, PFN1, SERF2, SCD, RPL18, SOX4, RIGI, KTN1, RPL9, LDHB, S100A6, FNDC3A, RPLP0, STK38L, RPS5, GREM2, KPNB1, CUX1

Set: Entecavir (monohydrate)_CHP-212
Entecavir (monohydrate) perturbation in CHP-212 cell line (Tahoe Therapeutics)
